Silenced gene: IQCB1
Species: Homo sapiens
Database: CM4AI KOLF21J CRISPRi Gene Perturbation Atlas, Harmonizome

Up-regulated genes (244):
MAP3K19, ACRBP, ECT2L, GRM2, RING1, METTL2A, GOLGA6A, CD19, STOML2, WFDC6, CELF6, GNG5B, CCDC91, C8orf90, PF4V1, C11orf91, MMP10, RERGL, HHATL, VWA3A, ADIRF, KCNE1, DCAF4L1, KCNJ8, SMIM5,
SPMIP3, SPAG4, PARP10, FCRL4, PXT1, KCNS1, TG, BBS5, LOC107986837, FIBIN, MYOC, C20orf144, ANKRD35, CHRNA1, SPATA9, GJD3, DMRTC1B, IL17B, ARHGAP20, ZNF273, NKPD1, CYP2W1, SSH3, BTNL3, SYT7,
SLC6A13, CATSPERH, MS4A18, FMOD, PRRT1B, TPPP, ETNK2, STMND1, SIX1, WFDC1, ZNF678, HIC1, ZGPAT, C4BPB, GOLGA8M, CALML6, PECAM1, MAGIX, ZNF436, CHAMP1, PPM1G, ASCL3, MUC20, GAMT, TMPRSS11A,
AQP1, NAT16, ALPG, PHOSPHO2-KLHL23, MAN1A2, DEGS1, DDAH2, FAAP24, NPSR1, SSTR5, GSTA1, DND1, CFAP119, ITGA8, MSANTD1, SDR39U1, OR10AG1, CYP2E1, PEAK3, DLK2, RPL39, EFL1, SLC35B3, RAB40AL, LSM14A,
CALHM1, PRH2, DOK6, CLCA1, GNAT3, NUTM2B, GADL1, QRFP, ITIH6, OR2H2, MRAP2, SLC7A14, ITGAL, PRR35, CLDN34, XCL1, P2RY14, LRRD1, IRAG1, SLX1A, GABRR1, SWI5, UTS2B, GRM3, MMRN1,
PABIR3, LRFN3, DPEP1, GRHL2, CAMP, ZFYVE21, IGIP, TMEM132E, IFNAR2, RALGPS2, SLC1A1, PTGS2, GDPD5, DIPK2B, ST6GALNAC1, CSTA, MLN, GDF7, TTC36, OR2A1, FZD8, STOML1, IPO8, CPHXL2, IHO1,
POU2AF1, AMN, SECTM1, PRIMPOL, USP11, PEAR1, SLC22A16, SMIM45, TMEM235, GTPBP6, C11orf16, SS18L2, FABP12, ALDOB, GNB3, HEXD, H2BC3, PPDPFL, SMIM31, GPR34, CABP7, CCDC47, MYO1G, TMEM86A, ANGPTL3,
PALLD, CDC34, BRDT, PDE6A, CFAP52, OR7C1, RBBP8NL, HAND1, TNFRSF13C, BIRC3, CEP43, TBC1D26, CNGB1, TOMM20, SPINK2, NHLRC2, S100B, LRP8, CIB3, ZMIZ2, ZNF541, CASTOR2, H3C13, XAF1, PSPN,
RAB3C, CD180, EDN2, LOC124900192, ZMAT5, TMOD4, RRAD, EBF4, LEP, ALX3, PGPEP1L, GJD2, ZIC4, CYP17A1, C1orf185, SLC8A2, DEGS2, NEFH, SSX1, SUN3, SLC22A13, SSC5D, HUS1B, NPAS4, SDS,
CYP26B1, KCNN4, AVP, KRTAP2-3, AIFM3, CLPS, SPRY3, P2RX6, PCDHB1, UBA7, DES, APOBEC1, PHYH, C6, TCN1, EFCAB3, OVOL3, HSPB2, GDF6
